# Microglia Infiltrating Injured Retina GSE71365 1

Organism: Mus musculus
Source: Enrichr library RNAseq Automatic GEO Signatures Mouse
Set type: genes differentially expressed between conditions of a GEO RNA-seq study

Up-regulated or higher (250):
Ctsz, Pacc1, Pianp, mt-Nd1, Tpp1, Siglech, Slc22a17, Itm2b, mt-Cytb, Optn, Pear1, Ank, Fam91a1, Slc38a10, Gm8340, Thrsp, Timm17b, Cd81, Tspan7, Ryk, Lamp1, Ccl3, Tlr7, Fcer1g, Cd52,
Serf2, Dst, Hif1a, Rasgrp3, Rnase4, Mymk, Smim15, Ctla2a, Dusp3, Msi2, RP24-156K15.3, Gmeb1, Ctsb, Ch25h, Cspg4, H2ac14-ps, Nicol1, C1qb, Edem2, Fam89a, Sall1, mt-Co2, Ctsf, Plekhb2, Cd63,
GM20721, mt-Nd6, Ccl12, Golm1, Cd37, P2ry12, Syngr1, Slc39a4, Aldoa, Rab11a, Grcc10, Gpr84, Ube2w, Tyrobp, Cst7, Fabp3, Csf1, Abhd12, Chpt1, Ifi202b, Slc38a3, Ctsh, Wipi1, Phyhd1, Inpp4b,
Tgfa, Basp1, Rhoc, Coxfa4, Arhgef12, Gnptg, Rnaset2a, Phlda3, Rexo2, Prox1, Gpr34, Pilra, Rnf128, Aif1, Gnas, Cst3, Zfp503, Pde3b, Arsb, Cryba4, Map4, Cep44, Glipr1, Cpd, Clec7a,
Cndp2, Ctla2b, Cep57, Itgam, Plxdc2, Kctd12, mt-Nd3, mt-Co3, Slc40a1, Pde6a, Chek2, Man1a2, Cops9, Ctsd, Mpeg1, Gapdh, Spns2, Tgm2, Tmem237, Rhob, Rnasek, Arvcf, Cd180, Selplg, Grap,
Slc15a3, Gng12, Pcna-ps2, Ythdc2, Gas6, Marcks, Creg1, Hnmt, Acp2, Gpr137b, Lrrc3, Anxa3, Atox1, Plek, Slc1a3, Mgll, Epb41l3, mt-Atp6, C3ar1, Bhlhe41, Cx3cr1, Eeig2, Sirpa, Tspan4, Grn,
Mlxipl, Ctsl, mt-Nd2, H2ac19, Cdh4, Uchl5, Gabarap, Mgmt, St3gal6, Cd9, Pea15a, Ly86, Tcn2, Epb41l2, Pros1, C1qa, Aplp2, Serpinb6a, Liph, Ldhb, Adam15, Cacna1a, Sft2d1, Tspan3, Atxn1,
Paip2, Golt1b, Agpat3, Prune2, Rnaset2b, Commd9, Cebpzos, Sirt2, Maged1, Klk8, Saa3, Htra3, Oxct1, Hexb, Itgb5, Notch4, C1qc, Pycard, Cdc50a, Prcd, Rps13-ps4, GM20678, Mpc1, Npl, Xlr,
Sparc, Timeless, Npnt, Olfml3, Cflar, Lrmda, Timp2, Chst1, Lhfpl2, Itm2c, Rps4l, Nrl, Hsbp1, Ltc4s, Gng5, Lrit1, Neurod1, Ykt6, Cd68, Gm15823, Dennd2b, Srgap2, Jam2, Tmsb4x, Ak1,
Plcg1, Adgrg1, Serpine2, Speg, Sall3, Glul, Adgra3, Pon3, Ttll4, Cfh, Pmp22, Sdc3, Gpx4, Rab34, H2ac18, Ccl4, Ecscr, Pld3, Glmp, Cd34, Trem2, Csf3r, Comt, Sgk1, Ttc8

Down-regulated or lower (250):
Prps1l3, Mmp14, Ppif, Myd88, Anxa1, Entrep3, Nup210, Ribc1, Itgal, Ncoa7, S1pr2, Tep1, Krt80, Zbtb3, Fzd7, Ace, Clec4a2, Sbk1, Cyp4f16, Idh2, Ccr1, Ccnd2, Jak2, Iqgap1, Plac8,
H2-Eb1, BC147527, Eif3d, Or5al7, Ly6c2, Ggt5, Timm29, Mgl2, 4930503L19Rik, Lifr, Ssx2ip, Patz1, Ms4a4a, Spon1, AI607873, Hp, Card11, Ms4a4c, Srbd1, Emb, Osgin1, Entrep1, Gsn, Gnb1l, Mettl18,
Vim, Mrm3, Gm5884, Mcm6, Padi4, Tasl2, Mtnap1, Mndal, Gm12435, Tnfsf13, Runx3, Matn2, Trem1, Sufu, Vipr1, Slc1a5, Golph3l, Asxl1, Lbr, Ms4a6b, Zfp764, Psap, Ezr, Itga4, Gm7733,
Anxa2r1, Zfp599, Acd, Tmco4, Ada, Gpr171, Tgfbi, Sema4a, Acp5, Hspa8, Dnmt1, Gvin-ps4, Agps, Cacnb3, Myof, Lilrb4b, Stbd1, S100a9, Tagln2, Aph1c, Lpcat4, Aldh1b1, Ifi206, Men1, Gpr141,
Dhrs13, E2f2, Nt5c3, Zfp408, Filip1l, B3gnt8, Dram1, Trim21, Nlrp1b, Treml4, Gpr132, Retnlg, Grk6, Gpr35, Clec12a, Rasgrp1, Ly6c1, Mrgpra2b, Ms4a14, Relt, Galnt5, Ehmt1, Iqgap2, Rgs12, Taf4,
Gm28438, Sirpb1c, Myo1g, Cenatac, St3gal4, Sorbs3, Ifi205, Cysltr1, Gcsam, Zdhhc14, Sesn2, Sigirr, Cyp4f18, Sh2d1b1, Itga9, Clec4n, Zfp268, Plbd1, H2ac4, Gdf3, N4bp3, Tnfsf9, Tap1, Col14a1, S100a8,
Esyt1, Gm8488, Metrnl, Gm19680, Ifitm1, Clec10a, Ifi44, Cpne2, Fbxl8, Itgax, Tes3-ps, Dut, Arhgef10l, Pid1, Gm13882, Glipr2, Cad, Ptgs2, Gm45140, Spint1, Slc7a5, Sirpb1b, Irf1, Tlr8, Slfn1,
Crip1, Jaml, Tmem63b, Nhlrc1, Klra2, Cybb, Dusp6, Hck, Ptchd1, Kcnn4, Plp2, Zfp810, Gm11406, Lyz2, Avpi1, Insyn2b, Bub1b, Ldlrad3, Fcho1, Hspa1b, Tkt, Itgb7, Tnfsf8, Acap1, Poc1b,
Clec4d, Plxna1, Lrrc47, Il2ra, Zfp983, Cfb, H2-Aa, Ifi213, Cbfa2t3, Zmynd15, Adgre5, Gm28036, Adgrg5, Hsp90ab1, Sirpd, Ccdc102a, Ly6a, Pcgf5, Cxcl16, Hmgcl, Gbp8, Gemin5, Sirpb1a, Kynu, Vstm2a,
Cd300e, Ifi209, Dpep2, Ifi203, Slfn4, H2-Ab1, Gdf15, Cers6, Gstm1, Chil3, Ndufaf5, Ccl17, Gins3, Serpinb11, Napsa, Mcemp1, Serpinf1, Hspa1a, Dedd2, Gm21370, Slc17a9, Nr1h3, Slamf7, Cd74, Ccar2

Study: GSE71365
